Gene list: CAPRIN2
Species: Homo sapiens
Database: Harmonizome dataset CM4AI KOLF21J CRISPRi Gene Perturbation Atlas
Description: caprin family member 2. The protein encoded by this gene may be involved in the transitioning of erythroblasts from a highly proliferative state to a terminal phase of differentiation. High level expression of the encoded protein can lead to apoptosis. Several transcript variants encoding different isoforms have been found for this gene. [provided by RefSeq, Jul 2011] (NCBI Entrez Gene Database, 65981)
Set type: gene perturbation
Association: gene-gene perturbation associations by differential expression of gene A following perturbation of gene B
Measurement: gene expression by RNA-seq

Increased expression (216):
LIPK, MC4R, OR51A7, NANOS2, TMEM176A, TEX13B, GLUD2, CELA3B, SLC35G6, SERPINA12, SERPINA11, ELAVL4, TAS2R3, CCDC116, ENPP7, CD274, AGTR1, CARD16, GPR52, HES7, UNC13C, MYBPC3, TMEM72, SMIM5, HEPACAM2,
ICOS, RNF133, SPACA5, CFAP53, KRTAP5-7, FSCN2, ARSF, SPDYE4, TMEM191B, PAX2, OLIG3, OLIG2, SULT1A4, ASB12, MYOM2, SGCA, PNMA6F, H1-6, CES4A, HBG2, SLC2A5, ASB4, GC, TSPAN8, OR51M1,
ANGPTL8, FAM237B, C8orf90, CIMIP3, OOSP4A, CFAP97D2, SRARP, ARMH2, SPDYE9, CCDC198, OR8G1, ZNF705D, HTR3C, BDKRB1, MIP, TMCO2, CATSPERD, IL31RA, VSX2, TUBA3E, NKX2-6, C1QTNF9, CREB3L3, CSAG2, MS4A5,
ROPN1, NPIPB8, GDF7, PLEK2, PGA5, SAA2, IL12RB1, LCN1, PHOSPHO1, KRT13, CHRFAM7A, RORC, FIGLA, PRR23A, KIF4B, VWA7, DHRS7C, DNAJC22, OR5AU1, EPO, PRPH, WFIKKN2, MORC1, CCDC154, NOX1,
GLOD5, CRYBB2, C16orf78, CEBPE, RGSL1, LCT, OXGR1, RGS18, MEFV, TRIM50, SMR3B, KCNK3, IL9R, MUC17, OR5B2, CPN2, MYADML2, MYOZ2, PLA2G2C, GPR174, TGM4, IL24, OPALIN, SLC18A3, SCNN1B,
CFI, GOLGA8T, SLC4A1, ASCL1, HEPACAM, TG, NLRP3, GOLGA8M, IFI44, DEFB134, GATA4, CEP57L1, SRSF4, ABR, ACTL6A, BAG4, MAP3K4-AS1, BAAT, PPP1R9B, TTLL6, CYB561A3, IPO8, PPP6R2, PSMG1, SUSD2,
CRYBA1, LPAR5, CFAP43, MSX2, ZFYVE28, DNAAF9, TMEM64, ARMCX4, H3-3B, SNX29, ARPC5, PBXIP1, SIPA1L1, SMOX, ZNF792, PLS1, GCNT2, TEDC1, KRTCAP3, CYLD, PABPC1L, TMEM42, ATG5, VWC2L, OCRL,
RIPPLY2, NR2C1, SPAG9, SPATA17, MRPL4, GPAT4, PBRM1, LPO, MEF2A, SLC35D4, RUVBL1, SLC24A5, SP8, FBXO47, NFE2, TP63, PTS, RAB35, PSMA1, PDYN, ORC4, KAT2B, SLC26A4, RSAD2, MBLAC1,
STXBP3, DERA, SELENOW, AP2A2, PDCD1LG2, TAL2, SDCBP2, EML2, ORMDL2, PADI2, BIRC5, YWHAQ, DLD, TIMCC, IFT81, NOS1AP

Decreased expression (96):
ADGB, MYBPHL, SYCP2, ST18, FOXP3, PDE1B, PRR4, EXOC3L4, PMP2, OR14A2, NOTO, SOWAHB, KCNJ9, MYO1G, PGAM4, SCG2, NXPH3, LRRD1, GHRH, LRRC46, S100B, IL16, PRR35, C20orf204, MORN5,
C1orf232, VSNL1, CCNI2, SPATA31H1, SUN1, PCDHGA8, TMEM238L, EFCAB9, IMPG1, CLEC20A, MYZAP, ANKRD61, GATA1, RNASE1, RAMP3, CYS1, SDR16C5, RXRA, PGAP1, DOCK11, SP3, CAPRIN2, SH2D4B, SSPN, PLPBP,
ARMC12, TP53I13, C13orf42, CETN3, CDCP1, BACH2, NOL6, SLC22A4, FASTK, ANKRD12, COG7, HRC, C1orf54, MBD6, MTFR1, DPY30, STC2, KMO, AKR7L, CTRL, ARG1, HIPK4, OR56A1, FAM167A, FHOD3,
GMFB, PIN1, MYOF, RAD54L2, TTLL5, LIN37, KCTD16, PPID, SNX27, H2BC5, REEP4, GALK2, KLF8, CWF19L1, GDPD2, NOL10, DNMBP, CRYBG1, HAUS8, SLC1A4, SLC26A3
